Organism: Mus musculus
Source: KnockTF
Method: differential expression after knockdown or knockout of a transcription factor or cofactor; direction is not given

Most changed genes, in the source's order (500):
Tceal7, Tnnt3, Ddx3y, Mybph, Myot, Myh3, Actc1, Acta1, Eif2s3y, Myl1, Atp1b4, Myh8, Actn2, Tnni1, Morc2b, Serpina1c, Itgb1bp2, Myh7, 4921511C10Rik, Mylpf, Tnni2, 1700020A23Rik, Abhd16b, Aym1, Ampd1,
Prl8a9, Ckmt2, Dmrtc2, Smpx, Myom2, 4933430I17Rik, Myl4, Cyp2c37, Cyp2j11, 4930511A02Rik, Tmco5b, Adamdec1, Kdm5d, Barhl2, F13b, Tnnc2, Uty, Mroh9, Phactr3, 1700047M11Rik, Svs4, Gata3os, Obscn, Snph, Htr5b,
4933402J07Rik, Spmip5, 1700019A02Rik, 4930412C18Rik, Nkx6-2, 4921531P14Rik, Rps16, Skint10, Zfp735, Mt4, Myog, 1700042O10Rik, Mybphl, Il17b, Nr0b1, Cd3g, Lta, Adtrp, Ccl5, Tex36, Zp2, Prss3b, Slfn3, 4930474H20Rik, Ttn,
Gbx2, 1810034E14Rik, Stfa3, H2-Ob, 1700009J07Rik, Pgam2, Neb, Tnnc1, 4930568G15Rik, Sult6b1, Vwc2l, 1700030C10Rik, Adam7, Spatc1, Ankrd45, Ica1l, Gm20199, 4930544G11Rik, Cbln1os, 6820408C15Rik, Adam21, 1700008O03Rik, Slc39a12, Stfa2l1, Sun5,
Fshb, Adam6a, Mcpt4, Chrnd, Hcrtr1, Fosb, Fbxl13, Chst4, Gsta2, 4930524C18Rik, Hs6st3, Lrit2, Hp, Aldh4a1, Klhl41, Rpl3l, Cyp2d10, Cela2a, Slc51b, Rnase1, Sln, Btnl2, Tnnt2, Ckm, Prr22,
Ms4a13, Mthfs, Klrb1a, Esr2, 1700110I01Rik, Ltf, Fgf20, Casq2, E130304I02Rik, Adam24, Tex38, Myl3, Hnf1a, 6030468B19Rik, Trim63, Cldnd2, Dcdc2c, Gm19277, Gipc3, Crygf, Nr2e3, Gm20556, Slc26a4, Myh6, Cidea,
Abcc6, Ifng, Prkcq, Erbb4, Spaca7, Fscn2, Sh2d4b, Nlrp10, Defb42, 1700034G24Rik, Sun3, Ces2a, Nkx3-1, Or5g26, 4930467D21Rik, Mypn, Ky, Cct6b, Dnajc5g, S100a8, Zfp936, Dhrs7c, Asb17, Tll2, Drgx,
Gm7854, Trpa1, Crtam, Dkkl1, Dmbt1, 4921524L21Rik, Zfp819, Cd27, Ppp1r1a, 2310043L19Rik, Fitm1, 4931403G20Rik, S100a9, Klk1b1, Sprr1b, Agr3, 1700022A22Rik, Gm19395, Cd300lg, Prm2, Ly6f, F11, Slc25a31, Cela3b, Odf4,
Tex26, Mylk4, 1700011B04Rik, Sox2ot, Olig2, Hoxd10, Wdr27, Aqp12, 5830444B04Rik, S100a14, Gcgr, Klhl40, Tppp, Kcnmb1, Samt4, Cd96, AI606473, Or6e1, Alpk1, Ahrr, Bmp8a, Cimip6, 1700069L16Rik, Thpo, Npas4,
Casq1, Ccl17, Rdh16, D630024D03Rik, Mir133b, 1700013G24Rik, F12, Tmc2, Clip2, Nlrp4f, 3110039M20Rik, Nek11, Crabp2, Dydc1, Vsx1, Csrp3, Synpo2l, Cps1, Cxcr2, Cysltr2, Lrrc38, 4933424G05Rik, Tex14, Cpn2, Hhipl2,
Lcn2, Lrrc66, 2700089I24Rik, 4933412O06Rik, Pzp2, Ankrd2, Cmtm1, Mmp7, Mybpc1, Oog3, Zfp616, Icam5, Acot5, Adh6a, 1700056E22Rik, Drc12, Cav3, Ppifos, 1700123M08Rik, Mef2b, 4930426L09Rik, Mrgprb1, Speer8-ps1, Dvl3, Psg18,
Hoxc10, Rcvrn, Cpb1, Aknad1, Znrf4, Chrng, Lyzl4, Map3k7cl, Slc6a12, D130043K22Rik, Foxn4, Glt6d1, Cyp2c50, Ctla4, Or52e15, 4933406J10Rik, Meiob, Fmr1nb, Gpr137c, Txndc8, Olfm2, Qrich2, Shroom1, Chct1, Clec3b,
Krtap11-1, Ankrd55, Lingo3, Vstm5, Klhl30, Olfm4, Lmod3, Cldn16, Ankrd48, Gip, Slco1a6, Drd4, Rasl10b, Akr1c18, Kcne1, Slc5a12, Xist, Krt14, Morc1, Slco6b1, Dema1, Sult3a1, Ifna2, Anxa10, Rag1,
Mup4, Itgbl1, Adam26a, Lyg1, Veph1, Irs3, Tmem247, Ccdc175, Stk32a, Trem2, Cabp2, Defb6, 0610038B21Rik, Hspb3, Ifi27l2a, Eno3, Fbxw19, Efcab9, Myf6, Clcn1, Fam170b, Cyp2d9, Tmem151a, Chrna1, 4930578I06Rik,
Trdn, Klra1, Spag6, Adam25, Npy, Foxa1, Ldb3, Cyp4a12a, Tnni3k, Serpina11, Sprr2j-ps, Gzmd, Fgf21, Hspa1l, Ankrd9, Gm4371, Ifit3, Cyth4, Qpct, Crybb1, Tmod4, Chrm4, 2300002M23Rik, Adamts19, 1700003E16Rik,
4933411G06Rik, Ubtfl1, Arid5a, Igfbp1, Fcer1a, Fbxo24, 2810471M01Rik, Galnt9, Zfp541, Lipk, Ugt2b37, Aldoart1, Slfn4, Rfpl4, Prg4, 4930558K02Rik, 1700012B09Rik, Pcdhb2, Kcnk4, Foxl1, Rgs6, Zg16, D730005E14Rik, Mcpt1, Aspdh,
Rasl10a, Mro, Pla2g5, Vsig4, Tmem89, Gp5, Plscr1l1, Pdia2, Muc5ac, Gm6225, Lipi, Ntn3, Ttc23l, Nipsnap3a, Slc22a30, Muc5b, Fbxw24, Best2, Gabrr2, Pram1, Slc37a1, Hao1, Tdrd1, Zc3h11d, Adprhl1,
Piwil1, 2210409D07Rik, Ankrd34b, 2810454H06Rik, Slc26a10, Csl, C230035I16Rik, Myod1, Tmod1, 2310002L09Rik, Tdrg1, Gm4961, Csn3, Clic3, Hrc, Grm3, Tmem212, Defb15, Doc2a, Gkn2, G6pc1, Hes2, Apba2, Fancd2os, Kpna7,
Il3, Slc12a8, Kazald1, Bard1, Papln, Cst6, Foxl2os, Lix1, Idi2, Xdh, Nron, Morn3, Galnt5, 1700020L24Rik, Tbc1d21, Rtkn2, Ugt3a2, 4921511I17Rik, 2810047C21Rik1, Ncmap, Rrad, Eva1c, 1700029F12Rik, Cryga, Dmrt1,
Ngp, Nt5c1b, Dapl1, Klra2, 1700129C05Rik, Camkv, Acoxl, 2410017I17Rik, AU015228, Ccdc63, Myocd, 2900092C05Rik, 4930519F16Rik, Rsph6a, Slc34a3, Sprr3, Krtap3-1, Slc45a2, Pou5f1, Slc30a2, Myoz1, Myh4, Gm2011, Spmip8, Agxt2

Perturbed factor: Jarid2 (DataSet_11_064)
